# ginkgolide A-1324

Organism: Homo sapiens
Source: Enrichr library Old CMAP
Set type: genes differentially expressed after treatment with a drug or compound
Resource: http://www.broadinstitute.org/cmap/

Up-regulated or higher (100):
ADGRG3, ADISSP, AGPAT3, AP2A2, ASGR2, ASPSCR1, ATAT1, ATP6V0A2, ATP9B, B3GAT3, B3GNT1, BCR, BNC2, BRAF, BTF3P12, CCNF, CD84, CDK16, CFP, CHRM4, COX6A2, CROT, CRTC1, CYB561, CYRIA,
ERCC2, F11R, F12, FBXL6, FBXO41, FKBP8, FKBPL, GADD45B, GALE, GCDH, GIT1, GNL3L, GPR137, GPSM3, GRM7, GSK3A, HIPK2, HNRNPA3P1, ICAM5, IFNA14, IRF2BP1, LAMP1, LDB1, LILRB3, LTBP2,
MPZ, MRM1, MXD4, NFKBIL1, NOD2, OAS2, OGFR, PATZ1, PBX2, PIK3CD, PIPOX, PLCD1, PPARD, PRKCI, PTAFR, PTCRA, PYGB, RBM19, REST, SCAND2P, SFI1, SGSM3, SIRT3, SLAMF7, SLC25A4,
SMAD6, SMYD2, SPN, SRR, SS18, SYN2, TAB1, TEDC2, THRA, TLR8, TMEM212, TUSC2, VARS1, VENTX, WASL, WNT6, XYLT2, ZFHX4, ZHX3, ZNF254, ZNF606, ZNF609, ZNF75D, ZNF821, ZSCAN12

Down-regulated or lower (100):
- MYBL1 (MYB proto-oncogene like 1)
- GPALPP1 (GPALPP motifs containing 1)
- BAX (BCL2 associated X, apoptosis regulator)
- NPIPB3 (nuclear pore complex interacting protein family member B3)
- MRPL19 (mitochondrial ribosomal protein L19)
- CA5BP1 (carbonic anhydrase 5B pseudogene 1)
- SRD5A3 (steroid 5 alpha-reductase 3)
- HRAS (HRas proto-oncogene, GTPase)
- COL15A1 (collagen type XV alpha 1 chain)
- MNS1 (meiosis specific nuclear structural 1)
- SLC7A7 (solute carrier family 7 member 7)
- SCYL2 (SCY1 like pseudokinase 2)
- SEC24B (SEC24 homolog B, COPII component)
- CLSPN (claspin)
- DEPDC1 (DEP domain containing 1)
- TCFL5 (transcription factor like 5)
- APBB3 (amyloid beta precursor protein binding family B member 3)
- GTF3C4 (general transcription factor IIIC subunit 4)
- AUH (AU RNA binding methylglutaconyl-CoA hydratase)
- MCMBP (minichromosome maintenance complex binding protein)
- RRAS (RAS related)
- RNF146 (ring finger protein 146)
- INPP1 (inositol polyphosphate-1-phosphatase)
- RINT1 (RAD50 interactor 1)
- LMNB1 (lamin B1)
- NME6 (NME/NM23 nucleoside diphosphate kinase 6)
- CLDND1 (claudin domain containing 1)
- PRKRIP1 (PRKR interacting protein 1)
- PJA2 (praja ring finger ubiquitin ligase 2)
- LOC202181
- CHMP7 (charged multivesicular body protein 7)
- EIF2B2 (eukaryotic translation initiation factor 2B subunit beta)
- UBXN8 (UBX domain protein 8)
- BAHD1 (bromo adjacent homology domain containing 1)
- PRRC1 (proline rich coiled-coil 1)
- TRNAU1AP (tRNA selenocysteine 1 associated protein 1)
- RNF122 (ring finger protein 122)
- ZFP30 (ZFP30 zinc finger protein)
- ZNF443 (zinc finger protein 443)
- TIGAR (TP53 induced glycolysis regulatory phosphatase)
- ZNF804A (zinc finger protein 804A)
- MXD3 (MAX dimerization protein 3)
- POMGNT1 (protein O-linked mannose N-acetylglucosaminyltransferase 1 (beta 1,2-))
- NUDT2 (nudix hydrolase 2)
- KIF18A (kinesin family member 18A)
- MUM1
- ADGRA3 (adhesion G protein-coupled receptor A3)
- TIMM10 (translocase of inner mitochondrial membrane 10)
- ZNF529 (zinc finger protein 529)
- ZFAND1 (zinc finger AN1-type containing 1)
- DCPS (decapping enzyme, scavenger)
- TULP4 (TUB like protein 4)
- PTS (6-pyruvoyltetrahydropterin synthase)
- ITPRID2 (ITPR interacting domain containing 2)
- AGO3 (argonaute RISC catalytic component 3)
- TRIM52 (tripartite motif containing 52)
- FLCN (folliculin)
- PLGRKT (plasminogen receptor with a C-terminal lysine)
- RPAP1 (RNA polymerase II associated protein 1)
- SFT2D2 (SFT2 domain containing 2)
- UBQLN4 (ubiquilin 4)
- IFT81 (intraflagellar transport 81)
- FBXO3 (F-box protein 3)
- TACO1 (translational activator of cytochrome c oxidase I)
- DNAJC24 (DnaJ heat shock protein family (Hsp40) member C24)
- PHC1 (polyhomeotic homolog 1)
- H2BC6 (H2B clustered histone 6)
- INPP5E (inositol polyphosphate-5-phosphatase E)
- SLC39A4 (solute carrier family 39 member 4)
- PPP3R1 (protein phosphatase 3 regulatory subunit B, alpha)
- MMD (monocyte to macrophage differentiation associated)
- RGP1 (RGP1 partner of RAB6A GEF complex)
- EGR3 (early growth response 3)
- SAMD9 (sterile alpha motif domain containing 9)
- PSPC1 (paraspeckle component 1)
- TMEM185B (transmembrane protein 185B)
- NUBP1 (NUBP iron-sulfur cluster assembly factor 1, cytosolic)
- TLE5 (TLE family member 5, transcriptional modulator)
- TMEM230 (transmembrane protein 230)
- NABP2 (nucleic acid binding protein 2)
- NR2C2 (nuclear receptor subfamily 2 group C member 2)
- SLC35E3 (solute carrier family 35 member E3)
- HOPX (HOP homeobox)
- STK25 (serine/threonine kinase 25)
- ADPRM (ADP-ribose/CDP-alcohol diphosphatase, manganese dependent)
- MAFB (MAF bZIP transcription factor B)
- FPGS (folylpolyglutamate synthase)
- SPA17 (sperm autoantigenic protein 17)
- ATG4A (autophagy related 4A cysteine peptidase)
- RIDA (reactive intermediate imine deaminase A)
- SENP2 (SUMO specific peptidase 2)
- MARCHF8
- CENPC (centromere protein C)
- EMSY (EMSY transcriptional repressor, BRCA2 interacting)
- PIM2 (Pim-2 proto-oncogene, serine/threonine kinase)
- NDUFS7 (NADH:ubiquinone oxidoreductase core subunit S7)
- CCS (copper chaperone for superoxide dismutase)
- POLR2J2 (RNA polymerase II subunit J2)
- FBXL15 (F-box and leucine rich repeat protein 15)
- PIK3C2B (phosphatidylinositol-4-phosphate 3-kinase catalytic subunit type 2 beta)
